Organism: Homo sapiens
Source: Harmonizome dataset Tahoe Therapeutics Tahoe 100M Perturbation Atlas
Set type: drug perturbation
Association: gene-drug perturbation associations by differential expression of gene following drug perturbation
Measurement: gene expression by RNA-seq

Increased expression (100):
- PLOD2 (procollagen-lysine,2-oxoglutarate 5-dioxygenase 2)
- NDRG1 (N-myc downstream regulated 1)
- SPARC (secreted protein acidic and cysteine rich)
- COL1A1 (collagen type I alpha 1 chain)
- FNDC3B (fibronectin type III domain containing 3B)
- FTH1 (ferritin heavy chain 1)
- GBE1 (1,4-alpha-glucan branching enzyme 1)
- SPOCK1 (SPARC (osteonectin), cwcv and kazal like domains proteoglycan 1)
- FTL (ferritin light chain)
- TGFBI (transforming growth factor beta induced)
- CALD1 (caldesmon 1)
- VEGFA (vascular endothelial growth factor A)
- PDE10A (phosphodiesterase 10A)
- ALCAM (activated leukocyte cell adhesion molecule)
- MYO10 (myosin X)
- HDAC9 (histone deacetylase 9)
- HIVEP2 (HIVEP zinc finger 2)
- MYH9 (myosin heavy chain 9)
- EEF2 (eukaryotic translation elongation factor 2)
- HSP90AA1 (heat shock protein 90 alpha family class A member 1)
- POTEF (POTE ankyrin domain family member F)
- MSN (moesin)
- GAPDH (glyceraldehyde-3-phosphate dehydrogenase)
- RPL35A (ribosomal protein L35a)
- UBE2E2 (ubiquitin conjugating enzyme E2 E2)
- PDIA6 (protein disulfide isomerase family A member 6)
- ADAM12 (ADAM metallopeptidase domain 12)
- FBXL7 (F-box and leucine rich repeat protein 7)
- MYL6 (myosin light chain 6)
- MED13L (mediator complex subunit 13L)
- RBMS3 (RNA binding motif single stranded interacting protein 3)
- CYB5R3 (cytochrome b5 reductase 3)
- RUNX1 (RUNX family transcription factor 1)
- FER (FER tyrosine kinase)
- HILPDA (hypoxia inducible lipid droplet associated)
- PICALM (phosphatidylinositol binding clathrin assembly protein)
- MGAT5 (alpha-1,6-mannosylglycoprotein 6-beta-N-acetylglucosaminyltransferase)
- MAGI2 (membrane associated guanylate kinase, WW and PDZ domain containing 2)
- EGFR (epidermal growth factor receptor)
- PTPRK (protein tyrosine phosphatase receptor type K)
- PDIA3 (protein disulfide isomerase family A member 3)
- S100A9 (S100 calcium binding protein A9)
- MBNL1 (muscleblind like splicing regulator 1)
- ADAM9 (ADAM metallopeptidase domain 9)
- IMMP2L (inner mitochondrial membrane peptidase subunit 2)
- RPL3 (ribosomal protein L3)
- FAM219A (family with sequence similarity 219 member A)
- IFIT2 (interferon induced protein with tetratricopeptide repeats 2)
- YWHAG (tyrosine 3-monooxygenase/tryptophan 5-monooxygenase activation protein gamma)
- FAF1 (Fas associated factor 1)
- CCNL1 (cyclin L1)
- SAMD4A (sterile alpha motif domain containing 4A)
- TNFAIP3 (TNF alpha induced protein 3)
- RAB7A (RAB7A, member RAS oncogene family)
- QKI (QKI, KH domain containing RNA binding)
- SEMA3C (semaphorin 3C)
- TXNRD1 (thioredoxin reductase 1)
- PTK2 (protein tyrosine kinase 2)
- FOSL1 (FOS like 1, AP-1 transcription factor subunit)
- RNF220 (ring finger protein 220)
- TLE4 (TLE family member 4, transcriptional corepressor)
- RAD51B (RAD51 paralog B)
- PFN1 (profilin 1)
- FTO (FTO alpha-ketoglutarate dependent dioxygenase)
- P4HB (prolyl 4-hydroxylase subunit beta)
- EEF1A1 (eukaryotic translation elongation factor 1 alpha 1)
- TPM1 (tropomyosin 1)
- SETBP1 (SET binding protein 1)
- ENO2 (enolase 2)
- YAP1 (Yes1 associated transcriptional regulator)
- EIF4G1 (eukaryotic translation initiation factor 4 gamma 1)
- RPS19 (ribosomal protein S19)
- PTPRG (protein tyrosine phosphatase receptor type G)
- CUX1 (cut like homeobox 1)
- NFATC2 (nuclear factor of activated T cells 2)
- BIRC3 (baculoviral IAP repeat containing 3)
- ATP2B4 (ATPase plasma membrane Ca2+ transporting 4)
- CABIN1 (calcineurin binding protein 1)
- ZC3HAV1 (zinc finger CCCH-type containing, antiviral 1)
- VPS13B (vacuolar protein sorting 13 homolog B)
- ENO1 (enolase 1)
- HIVEP3 (HIVEP zinc finger 3)
- EXOC4 (exocyst complex component 4)
- STC2 (stanniocalcin 2)
- NOTCH2 (notch receptor 2)
- MRTFA (myocardin related transcription factor A)
- COL5A1 (collagen type V alpha 1 chain)
- PKM (pyruvate kinase M1/2)
- RPS14 (ribosomal protein S14)
- VEGFC (vascular endothelial growth factor C)
- ITGA8 (integrin subunit alpha 8)
- NFKB1 (nuclear factor kappa B subunit 1)
- AHR (aryl hydrocarbon receptor)
- ZSWIM6 (zinc finger SWIM-type containing 6)
- UBE2G1 (ubiquitin conjugating enzyme E2 G1)
- CCNY (cyclin Y)
- TNS1 (tensin 1)
- MBNL2 (muscleblind like splicing regulator 2)
- ZCCHC7 (zinc finger CCHC-type containing 7)
- CNTN5 (contactin 5)

Decreased expression (100):
- FN1 (fibronectin 1)
- HSPA5 (heat shock protein family A (Hsp70) member 5)
- IGFBP3 (insulin like growth factor binding protein 3)
- STC1 (stanniocalcin 1)
- TIMP3 (TIMP metallopeptidase inhibitor 3)
- VIM (vimentin)
- CXCL8 (C-X-C motif chemokine ligand 8)
- TM4SF1 (transmembrane 4 L six family member 1)
- CDH13 (cadherin 13)
- COL1A2 (collagen type I alpha 2 chain)
- CANX (calnexin)
- IER3 (immediate early response 3)
- TPM4 (tropomyosin 4)
- LOXL2 (lysyl oxidase like 2)
- EIF1 (eukaryotic translation initiation factor 1)
- ITGB1 (integrin subunit beta 1)
- CAVIN1 (caveolae associated protein 1)
- RRBP1 (ribosome binding protein 1)
- AHNAK (AHNAK nucleoprotein)
- VCAN (versican)
- NAMPT (nicotinamide phosphoribosyltransferase)
- HMGA2 (high mobility group AT-hook 2)
- LMAN1 (lectin, mannose binding 1)
- ERRFI1 (ERBB receptor feedback inhibitor 1)
- CLMP (CXADR like cell adhesion molecule)
- PARP14 (poly(ADP-ribose) polymerase family member 14)
- SLC38A2 (solute carrier family 38 member 2)
- POSTN (periostin)
- TMEM158 (transmembrane protein 158)
- HDLBP (high density lipoprotein binding protein)
- MARCKS (myristoylated alanine rich protein kinase C substrate)
- LIMS1 (LIM zinc finger domain containing 1)
- TFPI (tissue factor pathway inhibitor)
- INHBA (inhibin subunit beta A)
- HSP90B1 (heat shock protein 90 beta family member 1)
- ITGA2 (integrin subunit alpha 2)
- HLA-B (major histocompatibility complex, class I, B)
- RABGEF1 (RAB guanine nucleotide exchange factor 1)
- WWTR1 (WW domain containing transcription regulator 1)
- HYCC1 (hyccin PI4KA lipid kinase complex subunit 1)
- F3 (coagulation factor III, tissue factor)
- IRF2BP2 (interferon regulatory factor 2 binding protein 2)
- MT2A (metallothionein 2A)
- CD44 (CD44 molecule (IN blood group))
- PSD3 (pleckstrin and Sec7 domain containing 3)
- DUSP6 (dual specificity phosphatase 6)
- SQLE (squalene epoxidase)
- BZW1 (basic leucine zipper and W2 domains 1)
- RND3 (Rho family GTPase 3)
- RPS3 (ribosomal protein S3)
- TPT1 (tumor protein, translationally-controlled 1)
- DOCK5 (dedicator of cytokinesis 5)
- PAPPA (pappalysin 1)
- NKAIN3 (sodium/potassium transporting ATPase interacting 3)
- RTN4 (reticulon 4)
- TMSB4X (thymosin beta 4 X-linked)
- OSMR (oncostatin M receptor)
- KDM3A (lysine demethylase 3A)
- MAP4 (microtubule associated protein 4)
- HLA-E (major histocompatibility complex, class I, E)
- ANTXR2 (ANTXR cell adhesion molecule 2)
- PRELID2 (PRELI domain containing 2)
- CAMTA1 (calmodulin binding transcription activator 1)
- P4HA2 (prolyl 4-hydroxylase subunit alpha 2)
- ARL4C (ARF like GTPase 4C)
- HSP90AB1 (heat shock protein 90 alpha family class B member 1)
- OGA (O-GlcNAcase)
- ANXA2 (annexin A2)
- PTPRF (protein tyrosine phosphatase receptor type F)
- RACK1 (receptor for activated C kinase 1)
- ZBTB20 (zinc finger and BTB domain containing 20)
- PJA2 (praja ring finger ubiquitin ligase 2)
- HMGA1 (high mobility group AT-hook 1)
- PHF3 (PHD finger protein 3)
- SRGN (serglycin)
- ST13 (ST13 Hsp70 interacting protein)
- CALM1 (calmodulin 1)
- RAD21 (RAD21 cohesin complex component)
- TARS1 (threonyl-tRNA synthetase 1)
- EXT1 (exostosin glycosyltransferase 1)
- CALU (calumenin)
- ANKRD11 (ankyrin repeat domain 11)
- ZFR (zinc finger RNA binding protein)
- NUMB (NUMB endocytic adaptor protein)
- KLF6 (KLF transcription factor 6)
- NALF1 (NALCN channel auxiliary factor 1)
- TIMP1 (TIMP metallopeptidase inhibitor 1)
- ARHGAP35 (Rho GTPase activating protein 35)
- ATP13A3 (ATPase 13A3)
- TTC3 (tetratricopeptide repeat domain 3)
- MYL12A (myosin light chain 12A)
- NAP1L1 (nucleosome assembly protein 1 like 1)
- ITGA3 (integrin subunit alpha 3)
- PTGS2 (prostaglandin-endoperoxide synthase 2)
- BBX (BBX high mobility group box domain containing)
- COL6A2 (collagen type VI alpha 2 chain)
- APP (amyloid beta precursor protein)
- DST (dystonin)
- IL6ST (interleukin 6 cytokine family signal transducer)
- RAB1A (RAB1A, member RAS oncogene family)

Set: APTO-253_HS-578T
APTO-253 perturbation in HS-578T cell line (Tahoe Therapeutics)
